CPC014 VCAP 6H-15-delta prostaglandin j2-10.0
Homo sapiens, Enrichr library LINCS L1000 Chem Pert

Set type: genes differentially expressed after treatment with a drug or compound
Resource: https://clue.io/

Up-regulated or higher (17):
ALDOB AMZ2 BRD4 CCR9 CDHR1 CLN3 DICER1 EML3 EP300 ERLIN1 FOXC2 HSPH1 LYRM1 MELK PTK2B TFDP1 TMEM258

Down-regulated or lower (16):
ZNF821, TCF12, ATP8A1, ARID4B, TANC2, BCL6, CAD, ZNF451, COLGALT2, GABBR2, IL16, KRT16, ABHD6, BICD2, KAZALD1, C1D
